# medroxyprogesterone acetate mus musculus gpl1261 gds3194 chdir

Organism: Mus musculus
Source: Enrichr library Drug Perturbations from GEO 2014
Set type: genes differentially expressed after treatment with a drug or compound
Resource: http://www.ncbi.nlm.nih.gov/geo/

Up-regulated or higher (85):
Abcb1b Acta2 Actg2 Adh7 Agr2 Akr1c18 Aqp5 Asph Atp1b1 Atp5f1a Atp5f1e Atp6ap2 B2m BC004065 Cct6a Cldn2 Cnn1 Col1a1 Col1a2 Col3a1 Cox5b Ctsb Cxcl15 Cxcl17 E430024C06RIK
Eif3e Eif3i Fhip2b Gapdh Glul Gm7536 Gsn Havcr1 Hspa8 Hspb1 Ifitm3 Igk Igkv6-23 Igkv8-30 Irf2bp2 Kdelr2 Krt15 Kxd1 Lcn2 Lgals1 Lpl Ly6a Ly6e Ndufb5 Pebp1
Pglyrp1 Postn Ppib Rack1 Rapgef3 Rpl10a Rpl11 Rpl14-ps1 Rpl32 Rpl36 Rpl39-ps1 Rplp2 Rps15a Rps18 Rps2-ps6 Rps25 Rps27rt Rps29 Rpsa S100a11 S100a6 Sgk1 Slc25a5 Slc39a8 Sparc
Sprr2f Tceal9 Tgfb2 Tmem176b Tspan8 Uba52 Vim Wfdc2 Ywhaz Zg16

Down-regulated or lower (47):
- Ahnak (AHNAK nucleoprotein)
- Anxa2 (annexin A2)
- BB794742
- BC021831
- Bcas1 (brain enriched myelin associated protein 1)
- Bcat1 (branched chain aminotransferase 1, cytosolic)
- BG862223
- C3 (complement component 3)
- Cbr2 (carbonyl reductase 2)
- Cdk16 (cyclin dependent kinase 16)
- Clca1 (chloride channel accessory 1)
- Crabp2 (cellular retinoic acid binding protein II)
- Ctla2a (cytotoxic T lymphocyte-associated protein 2 alpha)
- Ctla2b (cytotoxic T lymphocyte-associated protein 2 beta)
- Dsp (desmoplakin)
- Fam25a (family with sequence similarity 25, member A)
- Fcgbp (Fc fragment of IgG binding protein)
- Gm2710 (predicted gene 2710)
- Gm3579 (predicted gene 3579)
- Gm4076 (predicted gene 4076)
- H2bc24 (H2B clustered histone 24)
- Has2 (hyaluronan synthase 2)
- Hbb-bs (hemoglobin, beta adult s chain)
- Hmgcs1 (3-hydroxy-3-methylglutaryl-Coenzyme A synthase 1)
- Klk1 (kallikrein 1)
- Klk1b9 (kallikrein 1-related peptidase b9)
- Krt14 (keratin 14)
- Krt5 (keratin 5)
- Krt6a (keratin 6A)
- Malat1 (metastasis associated lung adenocarcinoma transcript 1 (non-coding RNA))
- Mrpl39 (mitochondrial ribosomal protein L39)
- Padi1 (peptidyl arginine deiminase, type I)
- Ppp2r1a (protein phosphatase 2, regulatory subunit A, alpha)
- Prr13 (proline rich 13)
- Rpl23 (ribosomal protein L23)
- Rps17 (ribosomal protein S17)
- Rtn4 (reticulon 4)
- Scd1 (stearoyl-Coenzyme A desaturase 1)
- Selenow (selenoprotein W)
- Serpinb11 (serine (or cysteine) peptidase inhibitor, clade B (ovalbumin), member 11)
- Tff1 (trefoil factor 1)
- Tgm2 (transglutaminase 2, C polypeptide)
- Tkt (transketolase)
- Tmsb10 (thymosin beta 10)
- Tmsb4x (thymosin, beta 4, X chromosome)
- Wfdc18 (WAP four-disulfide core domain 18)
- Zfand5 (zinc finger, AN1-type domain 5)

Study: GDS3194
